LJP007 HT29 24H-dinaciclib-3.33
Homo sapiens, Enrichr library LINCS L1000 Chem Pert

Set type: genes differentially expressed after treatment with a drug or compound
Resource: https://clue.io/

Up-regulated or higher (118):
- CADM1 (cell adhesion molecule 1)
- VWA5A (von Willebrand factor A domain containing 5A)
- G0S2 (G0/G1 switch 2)
- RBP1 (retinol binding protein 1)
- NDUFB2 (NADH:ubiquinone oxidoreductase subunit B2)
- TCF4 (transcription factor 4)
- COL11A1 (collagen type XI alpha 1 chain)
- CHI3L1 (chitinase 3 like 1)
- CERS6 (ceramide synthase 6)
- EGR1 (early growth response 1)
- FOLR1 (folate receptor alpha)
- THBS4 (thrombospondin 4)
- LOX (lysyl oxidase)
- COXFA4 (cytochrome c oxidase associated subunit FA4)
- SNHG32 (small nucleolar RNA host gene 32)
- CCN2 (cellular communication network factor 2)
- SOCS3 (suppressor of cytokine signaling 3)
- PSPH (phosphoserine phosphatase)
- ANKRD36B (ankyrin repeat domain 36B)
- ALDOA (aldolase, fructose-bisphosphate A)
- MEIS1 (Meis homeobox 1)
- FBN2 (fibrillin 2)
- DUSP1 (dual specificity phosphatase 1)
- SF1 (splicing factor 1)
- CTSV (cathepsin V)
- TRA2A (transformer 2 alpha homolog)
- COL5A2 (collagen type V alpha 2 chain)
- SH3BGR (SH3 domain binding glutamate rich protein)
- LTBP1 (latent transforming growth factor beta binding protein 1)
- HACD1 (3-hydroxyacyl-CoA dehydratase 1)
- LAMP3 (lysosome associated membrane protein 3)
- ADCY1 (adenylate cyclase 1)
- NDUFA1 (NADH:ubiquinone oxidoreductase subunit A1)
- IER3 (immediate early response 3)
- BACE2 (beta-secretase 2)
- ASPN (asporin)
- ID4 (inhibitor of DNA binding 4)
- FOS (Fos proto-oncogene, AP-1 transcription factor subunit)
- MDFIC (MyoD family inhibitor domain containing)
- JUN (Jun proto-oncogene, AP-1 transcription factor subunit)
- CCN1 (cellular communication network factor 1)
- OLR1 (oxidized low density lipoprotein receptor 1)
- PERP (p53 apoptosis effector related to PMP22)
- APOA2 (apolipoprotein A2)
- DMD (dystrophin)
- TTC3 (tetratricopeptide repeat domain 3)
- SERPING1 (serpin family G member 1)
- ISG15 (ISG15 ubiquitin like modifier)
- IFI6 (interferon alpha inducible protein 6)
- AMFR (autocrine motility factor receptor)
- NIBAN1 (niban apoptosis regulator 1)
- AQP9 (aquaporin 9)
- TMEM14B (transmembrane protein 14B)
- CD3D (CD3 delta subunit of T-cell receptor complex)
- NTS (neurotensin)
- CHAC1 (ChaC glutathione specific gamma-glutamylcyclotransferase 1)
- FRY (FRY microtubule binding protein)
- ZNF331 (zinc finger protein 331)
- CILP (cartilage intermediate layer protein)
- CLU (clusterin)
- DMTF1 (cyclin D binding myb like transcription factor 1)
- ZSCAN18 (zinc finger and SCAN domain containing 18)
- TENT5A (terminal nucleotidyltransferase 5A)
- SMYD3 (SET and MYND domain containing 3)
- SELENOP (selenoprotein P)
- GLUL (glutamate-ammonia ligase)
- PPT1 (palmitoyl-protein thioesterase 1)
- MFAP3L (microfibril associated protein 3 like)
- SERPINA1 (serpin family A member 1)
- EGFL6 (EGF like domain multiple 6)
- HLA-DMA (major histocompatibility complex, class II, DM alpha)
- IDS (iduronate 2-sulfatase)
- WWC2 (WW and C2 domain containing 2)
- ATP6V0E2 (ATPase H+ transporting V0 subunit e2)
- TMOD1 (tropomodulin 1)
- ECM1 (extracellular matrix protein 1)
- HP (haptoglobin)
- METRN (meteorin, glial cell differentiation regulator)
- RGS1 (regulator of G protein signaling 1)
- SLC2A3 (solute carrier family 2 member 3)
- PIK3R1 (phosphoinositide-3-kinase regulatory subunit 1)
- TM7SF2 (transmembrane 7 superfamily member 2)
- TP53TG1 (TP53 target 1)
- GADD45B (growth arrest and DNA damage inducible beta)
- HLA-DQA1 (major histocompatibility complex, class II, DQ alpha 1)
- BCHE (butyrylcholinesterase)
- CYP4B1 (cytochrome P450 family 4 subfamily B member 1)
- RPS5 (ribosomal protein S5)
- CKB (creatine kinase B)
- STC1 (stanniocalcin 1)
- NR3C1 (nuclear receptor subfamily 3 group C member 1)
- MMP9 (matrix metallopeptidase 9)
- CFI (complement factor I)
- IFITM1 (interferon induced transmembrane protein 1)
- TFPI2 (tissue factor pathway inhibitor 2)
- NR4A1 (nuclear receptor subfamily 4 group A member 1)
- CLEC2B (C-type lectin domain family 2 member B)
- MCUR1 (mitochondrial calcium uniporter regulator 1)
- ATF3 (activating transcription factor 3)
- LYN (LYN proto-oncogene, Src family tyrosine kinase)
- COL4A5 (collagen type IV alpha 5 chain)
- FOSB (FosB proto-oncogene, AP-1 transcription factor subunit)
- GNG10 (G protein subunit gamma 10)
- CEP350 (centrosomal protein 350)
- TIMP3 (TIMP metallopeptidase inhibitor 3)
- CP (ceruloplasmin)
- ALDH5A1 (aldehyde dehydrogenase 5 family member A1)
- RGS16 (regulator of G protein signaling 16)
- MXRA7 (matrix remodeling associated 7)
- DST (dystonin)
- KCNMA1 (potassium calcium-activated channel subfamily M alpha 1)
- ID2 (inhibitor of DNA binding 2)
- SDC2 (syndecan 2)
- ENO2 (enolase 2)
- NR4A2 (nuclear receptor subfamily 4 group A member 2)
- WFDC2 (WAP four-disulfide core domain 2)
- RCAN1 (regulator of calcineurin 1)
- GUCY1B1 (guanylate cyclase 1 soluble subunit beta 1)

Down-regulated or lower (83):
- ACTN4 (actinin alpha 4)
- AKR1B10 (aldo-keto reductase family 1 member B10)
- AKT3 (AKT serine/threonine kinase 3)
- ATP1B1 (ATPase Na+/K+ transporting subunit beta 1)
- CALML3 (calmodulin like 3)
- CCNA2 (cyclin A2)
- CCNB2 (cyclin B2)
- CCND1 (cyclin D1)
- CDC20 (cell division cycle 20)
- CDC25B (cell division cycle 25B)
- CDC42EP3 (CDC42 effector protein 3)
- CDK1 (cyclin dependent kinase 1)
- CEACAM1 (CEA cell adhesion molecule 1)
- CEACAM5 (CEA cell adhesion molecule 5)
- CEACAM7 (CEA cell adhesion molecule 7)
- CLTC (clathrin heavy chain)
- CRK (CRK proto-oncogene, adaptor protein)
- CTBP2 (C-terminal binding protein 2)
- CXCL12 (C-X-C motif chemokine ligand 12)
- DCK (deoxycytidine kinase)
- DDX10 (DEAD-box helicase 10)
- DKK1 (dickkopf Wnt signaling pathway inhibitor 1)
- DNTTIP2 (deoxynucleotidyltransferase terminal interacting protein 2)
- EFHD2 (EF-hand domain family member D2)
- EIF5 (eukaryotic translation initiation factor 5)
- ERBB2 (erb-b2 receptor tyrosine kinase 2)
- FBL (fibrillarin rRNA 2'-O-methyltransferase)
- FERMT1 (FERM domain containing kindlin 1)
- FGFR2 (fibroblast growth factor receptor 2)
- GPX2 (glutathione peroxidase 2)
- HMGCS1 (3-hydroxy-3-methylglutaryl-CoA synthase 1)
- HOXA10 (homeobox A10)
- HPGD (15-hydroxyprostaglandin dehydrogenase)
- HSPA8 (heat shock protein family A (Hsp70) member 8)
- IGFBP4 (insulin like growth factor binding protein 4)
- IGL (immunoglobulin lambda locus)
- IVNS1ABP (influenza virus NS1A binding protein)
- JCHAIN (joining chain of multimeric IgA and IgM)
- KLK6 (kallikrein related peptidase 6)
- KPNA2 (karyopherin subunit alpha 2)
- KRT14 (keratin 14)
- KRT7 (keratin 7)
- KRT81 (keratin 81)
- LASP1 (LIM and SH3 protein 1)
- LMNA (lamin A/C)
- LTF (lactotransferrin)
- MALL (mal, T cell differentiation protein like)
- NOC3L (NOC3 like DNA replication regulator)
- NOP56 (NOP56 ribonucleoprotein)
- NPY1R (neuropeptide Y receptor Y1)
- NR2F2 (nuclear receptor subfamily 2 group F member 2)
- NUP62 (nucleoporin 62)
- OPN3 (opsin 3)
- PBX1 (PBX homeobox 1)
- PCNA (proliferating cell nuclear antigen)
- PDS5B (PDS5 cohesin associated factor B)
- PIP4K2B (phosphatidylinositol-5-phosphate 4-kinase type 2 beta)
- POU2AF1 (POU class 2 homeobox associating factor 1)
- PSMG1 (proteasome assembly chaperone 1)
- PTPRN2 (protein tyrosine phosphatase receptor type N2)
- PUF60 (poly(U) binding splicing factor 60)
- RAE1 (ribonucleic acid export 1)
- RASSF2 (Ras association domain family member 2)
- RNPS1 (RNA binding protein with serine rich domain 1)
- S100A7 (S100 calcium binding protein A7)
- S100A9 (S100 calcium binding protein A9)
- SERPINB5 (serpin family B member 5)
- SFN (stratifin)
- SLC12A2 (solute carrier family 12 member 2)
- SLC1A1 (solute carrier family 1 member 1)
- SMAD3 (SMAD family member 3)
- SUV39H1 (SUV39H1 histone lysine methyltransferase)
- TBL1XR1 (TBL1X/Y related 1)
- TIMM9 (translocase of inner mitochondrial membrane 9)
- TM9SF3 (transmembrane 9 superfamily member 3)
- TOX3 (TOX high mobility group box family member 3)
- TP53 (tumor protein p53)
- TST (thiosulfate sulfurtransferase)
- TXLNA (taxilin alpha)
- TYMS (thymidylate synthetase)
- USP22 (ubiquitin specific peptidase 22)
- XBP1 (X-box binding protein 1)
- ZDHHC6 (zDHHC palmitoyltransferase 6)
